Organism: Homo sapiens
Source: Harmonizome dataset LINCS L1000 CMAP CRISPR Knockout Consensus Signatures
Set type: gene perturbation
Association: gene-gene associations by differential expression of gene A following perturbation of gene B
Measurement: gene expression by L1000 assay

Increased expression (250):
HSPA1A, PLK2, ASS1, TFPI2, RRAGD, CITED2, OXTR, THBS4, NXN, DSP, HSPA6, IER5, TNNT1, FTH1, COG7, CXCL10, PEG10, NVL, SERPINB8, SLC38A1, GNA11, NPY, CLGN, CCNG2, CXCL9,
NUPR1, RFC5, CRYAB, MGLL, SCGB2A1, PODXL, EML3, FABP4, PIP, GALNT14, SCGB2A2, LCN2, SLC25A46, DEGS1, MUC16, AMDHD2, FGG, CRABP2, PAEP, SMAD7, PROM1, ZNF281, COL11A1, ASPN, PLAAT3,
GPX3, ARPP19, GARS1, TOX3, CCNF, ACSL1, KRT14, GULP1, CFB, PCLAF, TCIM, GNAS, AZU1, NEU1, ZBTB16, MFAP5, ESR1, SLC1A1, CYP24A1, ARMCX1, RBM47, LIMCH1, FOXO4, POSTN, TOR1A,
AZGP1, KCNN2, SLC3A2, DEPTOR, HLA-DQA1, BIK, KLHL9, VLDLR, DNAJC12, MB, PTP4A1, MYC, CLDN10, DCLK1, CXCL13, TSPAN12, ACSL3, LSM8, SC5D, APOD, PPP1R1A, STXBP2, OSBPL1A, SMPDL3A, INPP4B,
PHLDA2, JMJD1C, NOX4, KYNU, CRISP3, RIPK2, DDIT3, CXCL11, CTSA, VEGFA, ASPH, SAT1, ATP6V1C1, C1QB, TENT5A, CP, ABCA1, FZD2, MAFG, SNHG32, GREM1, RANBP6, SCAND1, CLEC11A, FZD7,
BASP1, TIMM22, YBX3, SLC7A11, LRP3, RBM4, IL6R, IRS2, GNMT, MXRA5, SNF8, EGR1, HOMER3, HDAC9, PLAAT4, MAFB, NRIP1, GADD45B, ZCCHC2, WT1, CASD1, PRTN3, MMP11, PPP1R15A, COX17,
TM7SF2, HAUS3, CD37, AMH, CCL20, CARD9, NPY1R, KLHL24, AHNAK2, NEAT1, NAMPT, INHBA, MEF2A, CKS2, H1-2, ABHD4, MUC5B, SCAF4, MS4A4A, TMEM132A, AKAP9, RC3H2, ZNF217, RNF139, CKM,
FJX1, DUSP2, PERP, CDC42EP3, TSC22D2, CXADR, FNBP1, NUAK1, KCNS3, NPTXR, LINC01278, PYCARD, MLLT3, FEM1C, KBTBD11, DNAJB1, IRS1, NINJ2, ARMCX3, FBN2, PARP8, SGCE, FOXA1, ZBTB10, CYBA,
CCN3, DYSF, MT1X, OGFRL1, CCL4, EPCAM, PDGFA, STC2, SCD, STK26, CDC37L1, SV2B, ZMYM2, DNAJA1, FEN1, CHORDC1, COMP, CXCR4, IDO1, USP32P2, CCL8, SERPINH1, SYT17, THSD7A, UCP2,
SAMD4A, KRT19, FGF13, COCH, DPP8, HMOX1, TMEM70, WARS1, KLF11, LYPD1, QPRT, CEBPB, UBXN1, CILP, EHBP1L1, PLXDC1, USP13, TIMM10, ZNHIT2, SPRY4, PKN1, ADRB2, PDGFC, MAGEF1, YTHDF1

Decreased expression (249):
ADD3, FGFR3, HBB, OLFM4, SRC, LTBP1, GATM, NLRP2, DHRS3, ABCD3, HDAC1, CPA3, ZNF395, DIRAS3, PTGDS, MAGEA3, IL13RA2, LGALS13, GPX2, SPINK1, HPGD, CDC42, CEMIP, ACOT7, C7,
SCD5, LGALS4, OPHN1, WDTC1, FKBP14, HS2ST1, ADAM19, TAGLN2, SERPINA3, S100A7, ID4, IGF2BP3, SELL, DPYD, SERPINE2, SELENOP, SPEN, ATP10B, PRKCA, TIAM1, WASF2, PRF1, SPARC, TYRP1, PCCA,
ICMT, FABP7, EXTL2, XIC, GRIA2, DPYSL3, FAR2, FTO, RERE, SCGB1A1, ENO1, CFH, NEBL, SELENBP1, DMAC2L, LANCL1, CEP15, KRT13, NTS, DEFA5, CAPZB, SRSF4, SMAGP, EIF3I, LEPR,
LPXN, NSG1, USP48, EHBP1, ALDOB, TPM4, CLIC3, DEFA6, SERPINB5, MME, KIFAP3, GZMB, CXCL8, FOXF1, GSTA1, DDOST, DDX10, LRRN3, SLC16A1, ANXA10, MAGEA12, SLC5A6, MYH7B, KRT20, KCNJ15,
LAMA4, IGFBP2, GPR171, SELENOF, PPARG, LTB, RPS6KA1, BTBD3, C4BPA, GPA33, MDFIC, FLRT3, MAL, GBP1, PEF1, PRR15L, WLS, DDHD2, NPTX2, AKR7A2, KYAT3, GNB1, DSC2, ERAP2, NAE1,
CST3, MKNK1, MEAF6, CEBPA, SRPX2, CETN2, NRIP3, HEPH, CALML3, TIA1, DPEP1, FAM171A1, CMPK1, SLC25A24, MMP12, COL1A2, VAMP3, DSG3, CHEK1, CFI, SLC35E2B, SRRM1, PCSK1, NRN1, CAMK2N1,
FLOT2, B4GALT6, CCR2, FCGBP, ECI2, LIMA1, COL21A1, CASP1, REG3A, DLGAP5, ENG, CCR5, TUBB2B, RUBCNL, MCCC1, SOX9, GSTO1, ZFP36L2, TMEM176A, ACE2, VPS72, PTCH1, ALPL, DUOX2, GJA1,
KRT1, CYP2C18, RPA2, IL18R1, HYOU1, XPNPEP1, DCXR, FUCA1, F13A1, BMP7, GATA6, ANXA6, ZNF589, FMO2, TXLNA, KDM1A, ACADM, THYN1, ACSF2, EFEMP1, CXCL5, USP33, RBBP4, SLC3A1, BMAL2,
SLC16A4, GSTM3, MYCL, SPRR3, CISH, PAPSS1, FUT8, PTPRZ1, DYNLT3, YWHAE, KIF1B, ADORA2B, TUBB6, MTCL1, ADH5, RAB11FIP1, DYNLRB1, DSTN, NUCKS1, S100A10, TSPAN8, IFT57, PBK, IKBKE, ASH2L,
LRP4, EPS8L3, CIAO3, MINK1, TRMT5, GIPC2, TCF21, ITGA6, ALDH1A2, ACAA2, ACTL6A, EPHB2, TRAF5, RRBP1, PBX1, ASXL2, PLSCR4, TRAPPC3, MAN1A2, AQP1, PTGIS, EIF4G3, RPS6KA5, PGD

Set: DIPK1A
divergent protein kinase domain 1A (NCBI Entrez Gene Database, 388650)
Link: https://ncbi.nlm.nih.gov/gene/388650
